BRD-A15297126_FLUOCINONIDE_A375_6.0_h_10.0_um
Homo sapiens, Harmonizome dataset LINCS L1000 CMAP Signatures of Differentially Expressed Genes for Small Molecules

Set type: small molecule perturbation
Association: gene-small molecule associations by differential expression of gene following small molecule perturbation
Measurement: gene expression by L1000 assay

Increased expression (39):
1060P11.3 ABAT ABL1 CA12 CAPN2 CCND2 CHL1 COL18A1 COL5A1 CPD DDIT4 DDX3Y EIF1AY EMP1 F13A1 GPI GSTA4 HIPK2 ID2 IGFBP4 IGFBP5 IRF7 JADE2 KBTBD11 KDM5D
MAFB MAP1B NFATC3 PCOLCE PGAM1 POLR2L RAB2A SELENOP SIRT3 SYBU TNC TSC22D3 TUBB2A ZCCHC24

Decreased expression (49):
- FST (follistatin)
- P3H2 (prolyl 3-hydroxylase 2)
- DNAJC15 (DnaJ heat shock protein family (Hsp40) member C15)
- MSLN (mesothelin)
- S100A8 (S100 calcium binding protein A8)
- MEIS2 (Meis homeobox 2)
- CAV2 (caveolin 2)
- H1-2 (H1.2 linker histone, cluster member)
- EXT1 (exostosin glycosyltransferase 1)
- TIMM17B (translocase of inner mitochondrial membrane 17B)
- CASP6 (caspase 6)
- RAPGEF5 (Rap guanine nucleotide exchange factor 5)
- HLA-DQB1 (major histocompatibility complex, class II, DQ beta 1)
- CXCL11 (C-X-C motif chemokine ligand 11)
- PTPRK (protein tyrosine phosphatase receptor type K)
- H4C3 (H4 clustered histone 3)
- NXN (nucleoredoxin)
- HLA-DQA1 (major histocompatibility complex, class II, DQ alpha 1)
- MAFF (MAF bZIP transcription factor F)
- TCTA (T cell leukemia translocation altered)
- CXCL10 (C-X-C motif chemokine ligand 10)
- AMIGO2 (adhesion molecule with Ig like domain 2)
- RGS5 (regulator of G protein signaling 5)
- SCGB2A1 (secretoglobin family 2A member 1)
- CHIC2 (cysteine rich hydrophobic domain 2)
- H2BC8 (H2B clustered histone 8)
- IGL (immunoglobulin lambda locus)
- ANXA4 (annexin A4)
- THBS1 (thrombospondin 1)
- TRDV3 (T cell receptor delta variable 3)
- ATF3 (activating transcription factor 3)
- ETS2 (ETS proto-oncogene 2, transcription factor)
- AEBP1 (AE binding protein 1)
- PIK3CA (phosphatidylinositol-4,5-bisphosphate 3-kinase catalytic subunit alpha)
- TRD (T cell receptor delta locus)
- CRABP2 (cellular retinoic acid binding protein 2)
- PDZD2 (PDZ domain containing 2)
- FILIP1L (filamin A interacting protein 1 like)
- TBC1D9 (TBC1 domain family member 9)
- PAPSS2 (3'-phosphoadenosine 5'-phosphosulfate synthase 2)
- CDH1 (cadherin 1)
- GATA6 (GATA binding protein 6)
- SLC7A7 (solute carrier family 7 member 7)
- XIST (X inactive specific transcript)
- IRAG2 (inositol 1,4,5-triphosphate receptor associated 2)
- EDN1 (endothelin 1)
- PLA2G4A (phospholipase A2 group IVA)
- VAMP8 (vesicle associated membrane protein 8)
- PELI1 (pellino E3 ubiquitin protein ligase 1)
